Benztropine (mesylate)_SK-MEL-2
Homo sapiens, Harmonizome dataset Tahoe Therapeutics Tahoe 100M Perturbation Atlas

Benztropine (mesylate) perturbation in SK-MEL-2 cell line (Tahoe Therapeutics)

Set type: drug perturbation
Association: gene-drug perturbation associations by differential expression of gene following drug perturbation
Measurement: gene expression by RNA-seq

Increased expression (100):
HSPA5, HSP90B1, ICAM1, PABPC1, CXCL8, AKAP12, CANX, GAPDH, HSP90AB1, EEF2, ENO1, NAMPT, ELL2, MAP1LC3B, ERO1A, GPRC5A, CD44, MSN, IGFBP3, GARS1, SQSTM1, MT2A, NDRG1, SERPINE1, KMT2E,
TPM3, FNDC3B, PDIA3, RBPJ, PHLDA1, ANKRD1, NOTCH2, PTPN12, USP3, GNAI3, TXNRD1, MT1X, P4HB, ADAM17, ARRDC3, UBC, FLNA, SOD2, PPFIBP1, KLF6, EEF1A1, IGF2BP2, NFE2L1, SLC2A3, CTNNA1,
CTSB, RTN4, EIF1, EXT1, PTTG1IP, RACK1, SPAG9, ANGPTL4, GBE1, CRYBG3, AHNAK, BHLHE40, MMP14, CPEB2, PIK3C2A, EIF4G2, HELZ, VEGFA, NEDD4L, AFDN, CALR, TAX1BP1, FOXO3, TPD52, COG5,
RPS6KC1, SREBF2, TRIM33, PDIA6, P4HA1, ZNF292, PJA2, KDM7A, CLIP4, MYH9, SSH1, PNPLA8, CAP1, FHIP1A, FTH1, IDS, HSPA9, PKM, LRRFIP1, PGK1, COPB1, UBA6, NFKB1, OGA, TFPI2

Decreased expression (100):
- NLGN1 (neuroligin 1)
- LSAMP (limbic system associated membrane protein)
- IMMP2L (inner mitochondrial membrane peptidase subunit 2)
- NRG3 (neuregulin 3)
- RAD51B (RAD51 paralog B)
- FMN1 (formin 1)
- FRMD4A (FERM domain containing 4A)
- FHIT (fragile histidine triad diadenosine triphosphatase)
- AGAP1 (ArfGAP with GTPase domain, ankyrin repeat and PH domain 1)
- HSP90AA1 (heat shock protein 90 alpha family class A member 1)
- CENPF (centromere protein F)
- ZBTB20 (zinc finger and BTB domain containing 20)
- SLC39A11 (solute carrier family 39 member 11)
- VIM (vimentin)
- MSI2 (musashi RNA binding protein 2)
- PARP14 (poly(ADP-ribose) polymerase family member 14)
- DST (dystonin)
- CCND1 (cyclin D1)
- DIP2C (DIP2 acetate--CoA ligase C (putative))
- COMMD10 (COMM domain containing 10)
- MBNL1 (muscleblind like splicing regulator 1)
- KCNQ5 (potassium voltage-gated channel subfamily Q member 5)
- TMSB10 (thymosin beta 10)
- EXOC4 (exocyst complex component 4)
- LRMDA (leucine rich melanocyte differentiation associated)
- FAF1 (Fas associated factor 1)
- IGF1R (insulin like growth factor 1 receptor)
- MAGI3 (membrane associated guanylate kinase, WW and PDZ domain containing 3)
- DIAPH2 (diaphanous related formin 2)
- EHBP1 (EH domain binding protein 1)
- IFI44L (interferon induced protein 44 like)
- GALNT2 (polypeptide N-acetylgalactosaminyltransferase 2)
- SP100 (SP100 nuclear body protein)
- CDK6 (cyclin dependent kinase 6)
- TNNC1 (troponin C1, slow skeletal and cardiac type)
- PTMA (prothymosin alpha)
- POU2F1 (POU class 2 homeobox 1)
- SOX5 (SRY-box transcription factor 5)
- RPLP1 (ribosomal protein lateral stalk subunit P1)
- FGGY (FGGY carbohydrate kinase domain containing)
- MICAL3 (microtubule associated monooxygenase, calponin and LIM domain containing 3)
- PRKCE (protein kinase C epsilon)
- CALM2 (calmodulin 2)
- TULP4 (TUB like protein 4)
- IFI16 (interferon gamma inducible protein 16)
- CELF2 (CUGBP Elav-like family member 2)
- HDAC4 (histone deacetylase 4)
- DDX5 (DEAD-box helicase 5)
- TOP2A (DNA topoisomerase II alpha)
- RNF213 (ring finger protein 213)
- GPHN (gephyrin)
- HNRNPH1 (heterogeneous nuclear ribonucleoprotein H1)
- TRIO (trio Rho guanine nucleotide exchange factor)
- ZCCHC7 (zinc finger CCHC-type containing 7)
- ASPM (assembly factor for spindle microtubules)
- CHD6 (chromodomain helicase DNA binding protein 6)
- PMEPA1 (prostate transmembrane protein, androgen induced 1)
- SBF2 (SET binding factor 2)
- DLGAP1 (DLG associated protein 1)
- MKI67 (marker of proliferation Ki-67)
- CNIH3 (cornichon family AMPA receptor auxiliary protein 3)
- NAALADL2 (N-acetylated alpha-linked acidic dipeptidase like 2)
- SUPT3H (SPT3 homolog, SAGA and STAGA complex component)
- RPS6KA5 (ribosomal protein S6 kinase A5)
- EFNA5 (ephrin A5)
- EIF2AK2 (eukaryotic translation initiation factor 2 alpha kinase 2)
- RBMS3 (RNA binding motif single stranded interacting protein 3)
- SMC4 (structural maintenance of chromosomes 4)
- PRELID2 (PRELI domain containing 2)
- SCLT1 (sodium channel and clathrin linker 1)
- VDAC1 (voltage dependent anion channel 1)
- CTTN (cortactin)
- AUTS2 (activator of transcription and developmental regulator AUTS2)
- TIMP3 (TIMP metallopeptidase inhibitor 3)
- ACBD6 (acyl-CoA binding domain containing 6)
- CFAP20DC (CFAP20 domain containing)
- TAS2R14 (taste 2 receptor member 14)
- DIAPH3 (diaphanous related formin 3)
- TBC1D22A (TBC1 domain family member 22A)
- ITPR1 (inositol 1,4,5-trisphosphate receptor type 1)
- L3MBTL4 (L3MBTL histone methyl-lysine binding protein 4)
- TIAM2 (TIAM Rac1 associated GEF 2)
- SUCLG2 (succinate-CoA ligase GDP-forming subunit beta)
- PARP9 (poly(ADP-ribose) polymerase family member 9)
- DPP6 (dipeptidyl peptidase like 6)
- PTK2 (protein tyrosine kinase 2)
- AKAP9 (A-kinase anchoring protein 9)
- NHSL1 (NHS like 1)
- DDX17 (DEAD-box helicase 17)
- RPL9 (ribosomal protein L9)
- TCERG1 (transcription elongation regulator 1)
- RPL23 (ribosomal protein L23)
- ARB2A (ARB2 cotranscriptional regulator A)
- LARS1 (leucyl-tRNA synthetase 1)
- MTHFD1L (methylenetetrahydrofolate dehydrogenase (NADP+ dependent) 1 like)
- EFCAB13 (EF-hand calcium binding domain 13)
- ZNF704 (zinc finger protein 704)
- BICD1 (BICD cargo adaptor 1)
- PHF14 (PHD finger protein 14)
- SHTN1 (shootin 1)
